# SMARCD1

Organism: Homo sapiens
Source: CM4AI KOLF21J CRISPRi Gene Perturbation Atlas, Harmonizome

Up-regulated genes (251):
CSK, TAS2R50, C3AR1, SMPD1, PIGL, TULP1, ATP5MF, GRAPL, NPAS4, ACADSB, PCDHAC2, OC90, SAA4, PAN2, DAZAP1, SDR16C5, SPDEF, MAJIN, ZNF687, NANOS2, NEDD4L, AADACL3, KCNK3, MAPK8IP3, SGK2,
ASCL1, FUT4, PDCD1, FER1L6, CUEDC1, DUSP26, SHOX, AGO1, FAM90A1, DLX3, ZNF441, EIF2S3B, PRSS50, MSH5, LILRB5, ADTRP, RNASEH2B, MTTP, ART4, ZNFX1, GNG5B, CDHR5, CHRM1, SLC39A7, ADGRF5,
KCNJ15, GDF9, CPN2, CRYGA, CST7, CDH2, THOC1, EFCC1, SPINT4, GPC6, SULT6B1, RBP4, HSD11B1, SRPK3, INHBC, RNF39, ODAM, RHOJ, THPO, GGT5, C2CD4A, SLC28A3, PTH1R, FASTK, ITGAL,
BSND, CLEC14A, PCDHA3, IHO1, TOMM20, MAG, ANKS4B, MAGEC3, TULP4, PALD1, ARHGDIG, PNMA6F, COX8C, KCNA5, SYNRG, GLP2R, AKAP19, OR56A1, DKK1, CBLIF, GOLGA8O, PNMA8B, PCID2, NDUFS3, BAHCC1,
CKM, PKP1, MYOCOS, RNASE11, METTL16, RNF224, MAPK11, ASAH2, NUDT12, LY6K, KLLN, UBL7, FFAR4, TNFRSF9, CELA2A, CCDC121, TMEM86A, HMX3, PVRIG, CD48, POTEI, ECHS1, TUBA3E, RUNDC1, CD52,
SMKR1, PF4, CCER2, SPRR1B, CYP3A4, CBX8, EEF1E1, DNAJC14, ADD2, TC2N, TMUB1, MAS1, INSRR, GPRC5D, PLIN1, GLYAT, CXCL1, PAX2, SMTNL1, LEP, RPEL1, H1-6, GSDMB, CD27, TMPRSS6,
PHACTR3, ZNF724, METTL17, CACNG1, DELE1, PRKCA, EVI5L, ARR3, IL37, IAPP, ITIH2, PNLIPRP1, SETSIP, CLIC5, ATG3, CX3CR1, CPVL, NPR3, CEPT1, CMKLR1, PPA2, CLEC5A, IFNE, PHOX2A, RBBP8NL,
CHRNA1, EVA1C, CA6, ANKK1, PPP1R35, PSD2, SERINC4, TDRD10, CNDP1, OR56B1, MPP4, RELT, RAC2, FERMT3, MYF6, DCLRE1C, LHX6, AMDHD1, MYO1A, NNT, REELD1, GRHL2, BTBD16, FUT3, EPHA5,
ENTPD8, TMEM238L, TAS1R2, S100G, P2RY6, ARMCX5-GPRASP2, ZNF804A, NRG4, ALOXE3, SPINT3, CCDC154, POTEJ, NPIPB8, DRD5, FUT6, MDFIC2, PCK1, ZDHHC20, SLC22A10, RNF213, BASP1, PIH1D1, GDF10, MRPS24, WDR64,
TRPM5, CLEC9A, ETV3L, LBP, CES5A, CDC42EP3, SPEF1, CH25H, CLEC18B, TLX2, NT5C1B, CEACAM20, BEST3, SPEGNB, CHST6, KLHL1, TBPL2, SLC35D2, SLC10A6, GSC, DNAAF6, HLA-DQA1, NPIPB9, MFSD6L, CSDC2,
CYP2A6
